Gene list: CSNK1D
Species: Homo sapiens
Database: Harmonizome dataset LINCS L1000 CMAP CRISPR Knockout Consensus Signatures
Description: casein kinase 1, delta. This gene is a member of the casein kinase I (CKI) gene family whose members have been implicated in the control of cytoplasmic and nuclear processes, including DNA replication and repair. The encoded protein may also be involved in the regulation of apoptosis, circadian rhythm, microtubule dynamics, chromosome segregation, and p53-mediated effects on growth. The encoded protein is highly similar to the mouse and rat CK1 delta homologs. Three transcript variants encoding different isoforms have been found for this gene. [provided by RefSeq, Feb 2014] (NCBI Entrez Gene Database, 1453)
Link: https://ncbi.nlm.nih.gov/gene/1453
Set type: gene perturbation
Association: gene-gene associations by differential expression of gene A following perturbation of gene B
Measurement: gene expression by L1000 assay

Increased expression (250):
C3, TXNDC9, KRT5, AKR1C3, SLPI, CLEC2B, AKR1C2, A2M, AKR1C1, TNFSF10, ID1, POSTN, S100A2, LPAR6, FABP4, KRT15, GABRP, SCRG1, MSLN, AQP1, KRT6A, MPZL2, CHI3L1, TRIM22, CYP4B1,
TM4SF1, RGCC, CXADR, KCTD12, FGG, SCGB1A1, CXCL14, MNAT1, TACSTD2, KRT14, S100A8, ITGA6, SCNN1A, MMP7, EMP1, TRIM29, F3, CD93, NEDD9, NT5E, RGS10, KRT13, PRNP, APOD, CFB,
ANOS1, NEBL, MFAP5, AQP3, JAG1, OSBPL10, SYNM, KRT81, KRT6B, MSMB, ALDH1A1, CFI, PSMD10, CCN2, KCNN4, CYP1B1, LAPTM5, TGFBR2, FAM107A, MECOM, COPS7A, C1QB, STK38L, NCK1, PTPRE,
INAVA, PRKD3, IFI16, GIMAP6, XIC, CX3CL1, AHNAK2, SERPINA3, HS2ST1, MXRA5, CLIC5, VSIG4, CP, KRT17, CSTA, RARRES1, FZD6, ABLIM1, CD74, GIMAP4, SERPINF1, TGM2, ARHGDIB, CYTL1, TGFA,
CFH, FABP7, FAM171A1, CASP10, TCTA, PODXL, LY96, SRGN, COL11A1, SPRY1, IFI44L, PPP1R3C, SPARC, PLEKHB1, AKR1B10, PPIC, ITGB4, ISG20, FXYD3, WFDC2, PANK2, PLN, DOCK4, S100A9, BPIFA1,
CXCL11, APOL1, VSNL1, ID3, AGT, ADORA2B, GRB7, CEMIP, MT1X, CLNS1A, SERPINB5, ARNT2, CHRDL1, BAMBI, CD9, DKK1, TM6SF1, POLR2I, SPOCK1, MMP10, YES1, GPRC5A, ALDH3A1, ETV5, GPX2,
GYPC, SPARCL1, GNAS, MX1, GBP1, FN1, MUC5AC, TRPS1, CYP1A1, KCTD14, MT1E, NME4, FGA, DSG3, AGPS, APOC1, WWTR1, CXCL9, ALOX5AP, PCNA, IL27RA, ATP6V0E2, NTRK2, HERC6, ORC1,
ORM1, NKX3-1, SPON1, CALCRL, ELF3, SCGB2A1, LEPROT, HMGCS1, EHF, HEY1, AK4, CCR2, TIMP3, YBX3, MIA, GTPBP8, POLR2D, ACSL3, HNMT, SLC6A14, STATH, SPRR1B, PLLP, LAPTM4B, MYH10,
PHB2, PNMA8A, EPHA2, C1QA, MT1HL1, LRP4, PSCA, SPAG16, PSMA7, CD163, LAMB3, MBOAT2, MYO1C, CX3CR1, BCHE, UPK1B, CSNK1E, PRKCA, LAMP3, INHBA, OAS2, B3GNT2, CIAO3, RNASET2, TM7SF3,
ARG2, C1S, NDUFA9, CNTN1, KLF5, RUBCNL, SFRP4, LYN, APOH, EPYC, TRAF3IP2, FHL1, PTPRZ1, CETN2, PIGP, HCLS1, SERPINA1, PRAME, RTP4, EPS8L2, LAMA4, KRT18, EFNA1, ELK3, LMO3

Decreased expression (250):
TARP, ZBTB18, RTN2, MCOLN1, ENPP2, MAP7, LYST, CXCL12, SLC25A46, DNMT3B, CITED2, SLC16A6, FIS1, NEAT1, CCP110, CTSG, TBX3, SLC1A1, SCGB2A2, RPS4Y1, BASP1, NID2, FKBP11, ATP8A1, DMXL2,
PTP4A2, MBOAT7, GUSBP3, ATF3, SPINK2, CTSA, TFF3, DCT, CTNNAL1, MYBL1, ANXA6, TTC39A, CLU, CYBA, QPRT, ANK2, TUBB2A, TPD52, GREM1, PTCH1, DACH1, PEG3, ARG1, ZEB2, PLEK,
SLC75A1, ATP8B1, DUSP5, RAD23B, PDE1A, RHOBTB3, DLK1, FCN1, LIN28A, SLC25A13, FAM117A, HMGN5, MAGEB2, PRKAR2B, GRN, PBX3, SCGB1D2, SYNE1, DACT1, MMD, GLA, LEPR, CHST12, NANOG, ZNF160,
RBM47, CGA, EREG, ZDHHC11, CCR7, STK10, SHTN1, NAXD, FNBP1, LPCAT1, BRCA1, SPEN, STMN2, SLC26A3, GATM, DHDDS, FGFR3, TCIM, INSM1, GNG11, FST, AGL, MYCN, PBLD, NFE2L2,
PDIA3, KCND3, CTH, IFI30, EFHD1, SELL, MAB21L1, ZFAND5, MARCHF8, PROM1, MEPCE, DUSP10, PTPN13, MCM7, CCNG2, PDE4DIP, SQSTM1, PAX6, PLCL2, TYRP1, RAI14, ARHGAP33, ARL6IP1, CLGN, GSE1,
CDA, PER1, RABGAP1L, SIAH2, COLEC11, HNRNPL, ATP2A3, TOX3, HOXC6, ASNS, H1-0, ACOT7, MYB, TPBG, DNAJB14, GAMT, THAP9-AS1, PPIF, ANKRD10, NDN, BIRC3, CHN2, RNF167, ARHGEF18, BSG,
GNG12, ZNF721, PNISR, CES3, PIP4K2A, ATG3, PSD3, REG1B, NAV3, UPF3A, HSD11B1, SERINC1, CNTNAP2, PILRB, CRIP1, DCK, ALDH2, TRRAP, RRAGD, ADAMTS1, SLC46A3, REG1A, HNRNPH2, RNF4, CCL19,
PRKCZ, ATP8B4, UGT2B15, GOLGA8A, RBPMS, CA2, RETREG2, ETFDH, TACC3, STC2, HAL, CDC34, VCAM1, ZNHIT1, PMEL, SPON2, FAM30A, LRCH4, ABHD17A, PGAM1, SLC38A10, PPM1B, UCP2, TFPI2, GADD45G,
MAGEA3, EEF1A2, PLAGL1, ENO1, HOXB6, CRYBG3, NUSAP1, SHOX2, E2F2, PDZRN3, FBP1, HMGCS2, SRC, BAHCC1, EVA1B, PNN, BMP2K, DNASE1L3, HOMER3, FOXO4, PKIA, HSPB8, DEPTOR, KLHL9, BANK1,
PPM1H, NPTX1, CRH, ITFG1, CCL22, ZNF394, GUCY2C, DBF4, ANKS1A, CLDN15, PRR11, ANKRD11, CLC, ADCY9, MAGEA1, TLE4, FTO, GTF2H2B, TSPYL5, CDC20, AP2M1, USP48, LIMA1, UGT2B28, COL6A2
